# LJP005 BT20 24H-dasatinib-1.11

Organism: Homo sapiens
Source: Enrichr library LINCS L1000 Chem Pert
Set type: genes differentially expressed after treatment with a drug or compound
Resource: https://clue.io/

Up-regulated or higher (28):
- ACSF2 (acyl-CoA synthetase family member 2)
- CHI3L1 (chitinase 3 like 1)
- LCN2 (lipocalin 2)
- PCP4 (Purkinje cell protein 4)
- S100P (S100 calcium binding protein P)
- ITPR2 (inositol 1,4,5-trisphosphate receptor type 2)
- MYLK (myosin light chain kinase)
- ARPP21 (cAMP regulated phosphoprotein 21)
- ARHGDIB (Rho GDP dissociation inhibitor beta)
- CREG1 (cellular repressor of E1A stimulated genes 1)
- VAV3 (vav guanine nucleotide exchange factor 3)
- H1-2 (H1.2 linker histone, cluster member)
- MT1X (metallothionein 1X)
- CPS1 (carbamoyl-phosphate synthase 1)
- CYP4B1 (cytochrome P450 family 4 subfamily B member 1)
- TMT1A (thiol methyltransferase 1A)
- IL7R (interleukin 7 receptor)
- IKZF1 (IKAROS family zinc finger 1)
- PRKCH (protein kinase C eta)
- TRD (T cell receptor delta locus)
- CFB (complement factor B)
- FYB1 (FYN binding protein 1)
- CP (ceruloplasmin)
- NR2F6 (nuclear receptor subfamily 2 group F member 6)
- LEF1 (lymphoid enhancer binding factor 1)
- IGFBP2 (insulin like growth factor binding protein 2)
- PTPRC (protein tyrosine phosphatase receptor type C)
- TSC22D3 (TSC22 domain family member 3)

Down-regulated or lower (24):
ANXA3, ATF5, CADM1, CAVIN1, CDKN1C, EIF5A, FHL2, HOXB7, HSPA6, MUC5AC, NID1, NXN, OAT, ODC1, PODXL, SERPINH1, TAGLN, TAGLN2, TIMP1, TNFRSF11B, TPM1, TUBB2A, TUBB6, WFDC1
